# Typhi infection downregulated human genes, PMC6013756 (Table3)

Organism: Homo sapiens
Source: Enrichr library Table Mining of CRISPR Studies
Set type: hits from tables of published CRISPR screens

Genes (27):
NTRK3, GREM1, SPTA1, FAT3, ARPP21, ST8SIA5, PTPRQ, ABCC12, NTRK2, LRP2, ERBB4, GRIN2B, REG1B, MYT1L, ROCK1P1, MUC16, LRP1B, LRTM3, CYP1A1, MASP1, DNAH5, CCL19, MUC19, CCL21, LINC01206,
DNAH9, COL22A1

Study: PMC6013756
